CPC009 HEPG2 6H-vu0365118-1-10.0
Homo sapiens, Enrichr library LINCS L1000 Chem Pert

Set type: genes differentially expressed after treatment with a drug or compound
Resource: https://clue.io/

Up-regulated or higher (61):
ZNF287, NOX4, RAC2, CUL9, HLA-DRA, C11orf71, ZWILCH, CACNG5, HTR5A, ENPP1, CCL19, RETREG2, EIF4B, HLTF, B3GALT2, ZSCAN18, SLC5A6, APBB1, DICER1, BAHCC1, G6PC2, AAK1, LILRA6, AK2, FGF5,
CACNG4, SPAG7, CCDC59, CDC14B, SH3BP5, EPS8L1, CYP3A43, HOMER2, EDEM3, CACNB1, DNAI2, TCERG1, PRCP, DNTTIP2, STUM, NUDT7, APMAP, HEBP1, NPRL3, CCNB1, CLN5, CAV2, CDKN1A, DKK3, CYLD,
ATP5F1D, DTNB, TMEM230, ZSCAN2, HNF4A, CCKBR, USP6NL, BLVRB, RFC2, HLF, ARPC2

Down-regulated or lower (48):
ABCC6, ACYP2, ALMS1, ANGPT2, ANK1, ANK2, ANKRD2, APC2, ARFRP1, BLOC1S1, CA12, CAPRIN1, CD47, CDK10, CIB2, CLEC16A, CMPK1, CPLANE1, DDX19A, DHRS2, DICER1, DOCK9, DSCR4, DYRK2, FGA,
FPR2, GAB2, GP9, HESX1, HMBS, HMMR, HRH3, ICAM3, IPO7, IRF5, ISL1, KNG1, NMT1, NPAS2, NPM1, QPCT, RMC1, WDR26, ZNF821, ZNF83, ZNF93, ZNHIT1, ZRSR2
